Organism: Homo sapiens
Source: Enrichr library L1000 Kinase and GPCR Perturbations
Set type: genes differentially expressed after knockdown, knockout, mutation or overexpression of the named gene
Resource: https://clue.io/

Up-regulated or higher (300):
LIMS2, PIP5K1C, ARID3A, PRKAB2, GSDMB, AIP, MAP3K20, GBX1, KPNA6, SARDH, CARD14, PSMD9, IL3, MELTF, PDGFD, LOC100130331, MAP3K13, AKAP5, KDM8, HES2, BTBD7, CCT8L2, IGKV4-1, WSCD2, NPVF,
GOLGA5, CHD2, COQ7, DRD2, KIR2DL3, NEUROG1, HRK, TP53AIP1, KSR1, HYOU1, CRB1, GDPD3, EAPP, CHAT, SYN1, TAS2R16, CBLB, SEC14L3, RPL13, MTHFR, HPSE, ELOB, IKZF2, H4C6, TMEM214,
ZXDB, H2AP, FOXD3, TP63, RAB3D, AP5Z1, PHGDH, FANCE, CCKAR, HDLBP, SEMA7A, RBPJL, DUSP11, HPRT1, PACC1, GRIA1, SOX14, TBX6, CHRM4, COPB2, AVIL, EPM2A, CCZ1, CD164, GLRA1,
SUGP1, OR2H2, IFNW1, NEURL1, RPL10, HOXA3, NPRL2, CDKL2, SEMA4A, TAS2R3, OR10J1, CPSF1, ELF2, GUCY1A2, LOXL3, SNX13, PLAC4, ST8SIA2, ASCL3, ZG16, GMEB2, RTN2, NOL12, RNPS1, DDR1-DT,
TPP2, TAF2, ZMAT4, DCAF1, NAT2, ZNF701, ARSF, ACKR2, MICOS10P1, RBMY2FP, KRT35, IRAK3, SRD5A3, GNAT1, NDST2, FOXG1, CA5B, MS4A5, OR1F2P, LIMS3, APTX, OR52A1, FGF20, TMEM132A, ZNF839,
COG2, OGG1, H6PD, FAM50A, MUSK, ARL15, SLC52A1, DLX4, GPR75, CYB5R3, MPIG6B, VPS72, HOXB1, PNPLA4, MYO7B, TUB, AMHR2, PLXNB2, PRDM10, LAMTOR5, LPAL2, MEG3, EPHA3, PROZ, MAGEL2,
LLPH, BTRC, CDKL3, MICB, BPI, KCNA1, GJA9, KLHL1, CRLF2, CASP10, SQSTM1, DCAF6, TPSD1, GABRB3, BBS9, GEM, NR2E3, TNS4, SLC6A13, SLC2A9, PSG4, RCBTB1, KDM5A, LOC100131510, FAM110B,
GNG13, TAF5, H4C7, PTGIR, ZC3H12A, ADM2, UNC45A, BIN2, MYOC, OR7E19P, SSUH2, PDE6A, NPAS2, RPS3, ATP2B3, DLX6, MGRN1, HLA-DOB, NOVA2, PSG3, NCR2, RPS3A, CES1, CDX4, FGF22,
ZNF500, BCORL1, H2AC18, TRPC4, MATN1, ZNF280B, PSG9, NUDCD3, ARR3, GPR4, SIPA1L3, RPL24, ABCA2, PLA2G2E, DOCK6, FSCN3, ANAPC2, DUSP21, NUDT9, WDR25, MARCHF2, TBC1D22A, CEACAM4, CLEC16A, CRELD1,
KIR3DL1, KLK14, DZIP3, F11, KHDRBS2, TFE3, MTO1, ABHD6, ID2B, UBAP2L, FSTL4, WDR45, TSC1, KCNA4, TACC2, ITGA2, RBM26, OBP2A, LINC00474, KIR2DS4, SIGLEC8, ABCA6, MYO7A, STAG2, IQCE,
GJA8, SMAD7, REM1, RFX1, CDK17, GPR50, POU3F3, NAA11, MGC2889, SYT12, SORCS3, RBFOX2, DNAJC13, THAP9, SNTG2, LOC100170939, MTMR1, RPS13, COQ8B, LOC145678, SCNN1D, DAXX, E4F1, DESI2, NGB,
HAUS7, H3C12, JCHAIN, NANOG, SOHLH2, MYT1, STK38, GRM8, OR6A2, SLCO2A1, SGSM2, DBP, KCNQ2, GH2, CACFD1, TCF25, BRDT, DNAJC28, AP3B2, CHD9, TEX13A, AKIP1, LHFPL2, CACNA2D1, ACKR5

Down-regulated or lower (300):
ABCG4 ABI3BP ADGRE1 ADPRH AGPAT3 AHCYL1 AK4 ANK2 AP4S1 APH1B ARHGAP6 ARL4D ARL6IP5 ASIC1 ASMT ASRGL1 ATF6B ATF7 B4GALT4 BAD BHMT2 BRCA1 C1orf116 C2orf72 C3orf52
CCDC181 CCNB2 CCNJ CCP110 CD28 CDK13 CDY1 CELA2A CENPS CFAP70 CHAF1B CHEK2 CHMP2B CHRM2 CIC CINP CLPS CNGB1 CNGB3 CNOT9 CNTN6 COIL CPLX2 CREB1 CSN2
CYBB CYP2W1 DCAF13 DDX39A DENND5B DHRS7 DNAAF8 DNAI2 DNAJC7 DNMT1 DNPEP DPP6 DPYSL4 DSCC1 DUS4L DUSP13B DYRK1A EBP EIF4H ELF1 EMC7 EP300 EXOSC2 EXOSC9 FAM120A
FAM120C FAM153A FAM20B FANCA FANCI FASTKD2 FGF17 FIP1L1 FLJ11710 FNTB FOLH1B GABRA6 GABRG3 GIPR GLB1 GLRX3 GOLGA1 GOLGA2 GP6 GPR25 GPRIN2 GUF1 GVINP1 HCFC2 HECTD4
HPS4 HRAS HTR7 ICMT IL36RN IL4 IL5 INF2 INSL4 INTS3 IPCEF1 IPO8 IRS4 ITGB8 KCNA3 KCNK7 KDM4C KIDINS220 KIF24 KIR3DX1 KLF17P1 KPNA4 KRABD4 LAMA1 LBR
LCE2B LIG4 LIMD1 LINC00328 LRCH4 LTBP3 LUC7L2 MAB21L4 MAEA MAN2B1 MAP1A MAP2K6 MAP3K9 MAPK8 MATN4 MCF2L2 MCMBP MDC1 ME2 MGAT4A MIA2 MIS18A MKKS MNS1 MPC2
MRC2 MROH9 MT1F MYF6 N4BP2L2-IT2 NAA35 NAALADL1 NDUFA3 NDUFS7 NF2 NIPA2 NOS3 NOSIP NOTCH2NLA NPHP4 NT5DC2 NTAQ1 NUP205 ODF1 OGFRL1 OLAH OR1E1 ORC6 PCDHB13 PCDHB6
PCNA PDCD1 PEAK1 PGAM1 PIK3R4 PIN1 PITPNA PKNOX1 PLCD1 POLA2 POLD1 POLQ POLR2D PPIA PPP2R3C PRKACG PRKAG2 PSMC3IP PSMC4 PSMD13 PTGER2 PUS1 PWP1 RABIF RAE1
RANGRF RAPGEF1 RBBP7 RDX REN RER1 RFC2 RFC3 RFX3 RINT1 RNF8 RNPEPL1 RPA2 RPL30 RPL32 RPLP0 RPP30 RPP38 RPS2 RPSA RRM1 SATB1 SBNO1 SCAMP1 SDAD1
SDHB SFSWAP SH2D1A SHH SLC22A5 SLC34A1 SLC35A3 SLC39A9 SMAD3 SMC1A SMPD1 SNX19 SOCS3 SON SPAG1 SPG21 SPP1 SPRY4 SRPK1 STAT5B STRADA SUPT6H SUV39H1 SUZ12 TAF1
TCL6 TCP11 TCTN1 TEDAR TEDC2 TESPA1 TFAM TGM3 THAP7 THSD7A TIMELESS TMBIM6 TMED10 TMEM143 TMEM231 TMEM50A TMPO TNFRSF10C TNFRSF4 TOR1AIP1 TP53 TPRKB TRAFD1 TRAM2 TRAPPC14
TRIM28 TRIP13 TRMT61B TSC22D2 TSEN34 TSPOAP1 TSR1 TTI1 TUBB4B UCP3 UNC50 URI1 VAV1 VWA8 WDR33 ZMYND10 ZNF146 ZNF226 ZNF280A ZNF3 ZNF432 ZNF492 ZNF506 ZNF614 ZNF816

Gene list: RXRG knockdown 96h PC3
